# ZMYM3

Organism: Homo sapiens
Source: CM4AI KOLF21J CRISPRi Gene Perturbation Atlas, Harmonizome

Up-regulated genes (219):
ACD, ACKR2, ACR, ACTL10, AKR1C2, ALOX15B, ALPG, ANGPTL6, AP1M2, AQP1, ARHGAP26, ASB12, ASIC3, ATG2B, ATP6V0D2, AWAT1, B3GNT8, BCAS1, BMP5, C17orf113, C4orf33, C6orf58, CAPN14, CAPN9, CC2D2B,
CCNH, CDC40, CDH22, CIAO2A, CLDN9, CLEC14A, CLEC1A, CNGA1, CNKSR3, COBLL1, COG8, CPNE6, CRH, CROCC2, CSNK2A2IP, CSTA, CXADR, DCST1, DLX4, DMRT1, DMRTB1, DRD1, DUSP26, ELOVL3, ELP2,
EPHA5, ERBB2, ESM1, ESPNL, EVI2A, FAIM2, FBH1, FBXO32, FBXW10, FGF9, FNDC9, FOLR1, FREY1, GALNT15, GBP4, GLIPR1L2, GLUD2, GOLGA8H, GPR61, GRAPL, GTPBP3, H2BK1, H4C15, HAUS6, HBE1,
HGD, HSPA12B, HTD2, HTR6, IFITM5, IL12B, IL5, IL5RA, IMPG2, IP6K3, ITGAM, ITM2B, KCNF1, KCNH5, KLF1, KLK7, KLRK1, KMT2B, LIPH, LRRC8B, LTF, LY6S, MAGEA9B, MAGEB1, MAPK8IP2,
MATCAP2, MEOX1, MFAP3L, MIGA2, MMP20, MMP3, MOB3A, MOXD1, MTA3, MXRA7, MYMK, MYOCOS, NKPD1, NLRC3, NNAT, NPNT, NREP, NTRK2, NUTM2F, NXPE1, NYAP2, OAS2, OCSTAMP, OPALIN, OR11A1,
OR8A1, OR8D4, PAGE4, PAX4, PAX9, PCDH8, PCDHGA11, PCLAF, PDE6H, PGC, PHACTR3, PIGZ, PKDREJ, PLA2G2A, POF1B, PPDPFL, PRAP1, PRB2, PRDM7, PRKCZ, PRSS22, PRSS48, PTPN7, PUM1, RAP2B,
RBP5, RNF112, RORC, RP1L1, RSPH4A, RTL5, RTP4, RUFY4, S100A2, S100A9, SERPINB3, SERTM2, SHISA5, SHLD2, SLC25A41, SLC52A1, SLC6A12, SLITRK1, SMIM17, SNRNP40, SPATA46, SPINT4, SPMIP3, SPMIP9, ST6GALNAC2,
STOML3, SUGP2, SUPT20HL1, TAGLN3, TBL1XR1, TBX10, TCF12, TCF3, TCF7L1, TCTN1, TDO2, TEX36, TG, THOC6, TIGD7, TMCO1, TMEM187, TMEM229A, TMEM238L, TMPRSS12, TMPRSS3, TMPRSS7, TOPAZ1, TPPP2, TPRX2,
TRAPPC4, TRIM50, TSPAN13, TSPAN8, TYR, UBE2V1, UBXN10, UNC45B, USP3, VAPA, VAX2, WAS, WDR1, ZC3H11B, ZNF426, ZNF541, ZNF593OS, ZNF697, ZNG1C
